Organism: Homo sapiens
Source: Enrichr library HDSigDB Human 2021
Set type: gene signatures collected for Huntington's disease research
Resource: https://www.hdinhd.org/

Genes (27):
- ABCB4 (ATP binding cassette subfamily B member 4)
- ADCYAP1R1 (ADCYAP receptor type I)
- AHCYL1 (adenosylhomocysteinase like 1)
- APOE (apolipoprotein E)
- AXL (AXL receptor tyrosine kinase)
- C4A (complement C4A (Chido/Rodgers blood group))
- C4B (complement C4B (Chido/Rodgers blood group))
- C4B_2 (complement component 4B (Chido/Rodgers blood group), copy 2)
- CABLES1 (Cdk5 and Abl enzyme substrate 1)
- CHI3L1 (chitinase 3 like 1)
- CKB (creatine kinase B)
- CLU (clusterin)
- CPNE2 (copine 2)
- ETV5 (ETS variant transcription factor 5)
- FCGRT (Fc gamma receptor and transporter)
- GPM6A (glycoprotein M6A)
- GPR37L1 (G protein-coupled receptor 37 like 1)
- IL18 (interleukin 18)
- NRCAM (neuronal cell adhesion molecule)
- PHYHD1 (phytanoyl-CoA dioxygenase domain containing 1)
- PTPRZ1 (protein tyrosine phosphatase receptor type Z1)
- SLC1A3 (solute carrier family 1 member 3)
- SLC6A1 (solute carrier family 6 member 1)
- TLR3 (toll like receptor 3)
- TMEM100 (transmembrane protein 100)
- TMEM47 (transmembrane protein 47)
- TSPAN7 (tetraspanin 7)

Gene set: Top 25 Genes Enriched In Astrocytes Vs Oligodendrocytes, Neurons Or Microglia PMID24316888
Study: PMID:24316888
